Organism: Homo sapiens
Source: Harmonizome dataset Tahoe Therapeutics Tahoe 100M Perturbation Atlas
Set type: drug perturbation
Association: gene-drug perturbation associations by differential expression of gene following drug perturbation
Measurement: gene expression by RNA-seq

Increased expression (100):
HSPA5, HSP90B1, NDRG1, NAMPT, FNDC3B, FN1, FAM13A, TSC22D2, ELL2, MSN, FXR1, ERO1A, UBA6, TFG, RNF145, CTNNB1, CCNL1, MAL2, DHX15, USP3, PCBP2, MAP4K5, APLP2, ADAM9, HSP90AB1,
MSMO1, DYRK1A, RYBP, TBL1XR1, RBPJ, KDM6A, CLIP4, LDHA, GARS1, DHX9, CDC73, ZNF292, EEF1A1, TOP2A, BNIP3L, MATR3, ANXA5, NFKB1, SNX9, NPM1, MIER1, BHLHE40, SREK1, NUP58, EEF2,
HNRNPA1, TRA2B, CAPZA2, QKI, GRB10, SSBP2, EIF4G2, ARRDC3, ECT2, UGCG, RICTOR, PDIA6, ASPH, PAPOLA, PSMD14, VEGFA, RAD23B, NCKAP1, CD46, UPP1, HNRNPDL, PTP4A2, PTK2, ACTR3, GPRC5A,
SMG7, HIF1A, CPNE8, CDK17, UBE2E2, ATP13A3, RHOA, PRRC1, TOP1, TXNRD1, CTNNA1, NFKBIZ, NFKBIA, WAC, CLINT1, KMT2E, MAP4K4, OSBPL9, SPOPL, CENPF, TNIP1, EPS8, G2E3, FOSL1, FHIP1A

Decreased expression (100):
ACTG1, PTMA, TMSB10, FTL, ITGA2, EXT1, LPP, SAMD4A, LIMCH1, TPT1, FBXO32, RPL35A, TMSB4X, ZSWIM6, RPL34, GAPDH, S100A6, TPM4, RPLP1, LMO7, IFI6, LAMB3, MYO1E, RPS29, VCL,
RPS8, WSB1, EFNA5, SOX4, S100A10, GNAS, CCND1, EIF1, IFI27, ARHGAP5, CSTB, BASP1, RPLP2, TM4SF1, KRT7, HLA-B, LMNA, FBXO34, PDLIM5, PARP14, ALCAM, AP3B1, RAB7A, MICAL3, RPS19,
CEP350, RPL37, ISG15, FNIP1, IFI16, RPS13, CAVIN1, RPS3, SEC31A, RPL9, PALLD, RAI14, CTNND1, MAP3K13, ARHGAP20, CANX, SQSTM1, AFF1, GOLGB1, TTC3, SMURF1, HLA-E, ETV6, RPL8, MX2,
MT2A, EEF1D, ERBIN, RIGI, P4HA1, RPL37A, ARHGEF3, RPS27A, RNF213, IFITM3, RPL19, IFIH1, RBM47, CUX1, RPS6, ASH1L, AHNAK2, TIMP2, FBXL20, CDK13, MAP4, TBCA, CALM1, CD63, PATJ

Gene list: (S)-Crizotinib_NCI-H2347
(S)-Crizotinib perturbation in NCI-H2347 cell line (Tahoe Therapeutics)
